BF-79-GG96_10uM
Homo sapiens, Harmonizome dataset NIBR DRUG-seq U2OS MoA Box Gene Expression Profiles

Dose=10uM, Idebenone, Antioxidants;Calcium Channel Modulators targeting CACNA1A, CACNA1B, CACNA1C, CACNA1D, CACNA1E, CACNA1F, CACNA1S, CACNB2, CACNB4, CACNG1, CACNA1I, CACNA1H, CACNA1G, CACNA2D2, CACNG3, CACNG2, CACNG5, CACNA2D3, CACNG8, CACNA2D4 (Novartis, 3686)

Link: https://pubchem.ncbi.nlm.nih.gov/compound/3686
Set type: drug perturbation
Association: gene-drug perturbation associations by differential expression of gene following drug perturbation
Measurement: gene expression by RNA-seq

Increased expression (36):
MYL6, RPL37A, RRP9, TIMP1, ABHD14B, RPL18, IRAK1, DCXR, RABAC1, KRT17, TPRG1L, SCAMP3, SRMS, PMEPA1, JSRP1, EIF5AL1, PLXNB2, VEGFB, TUBB, PYCR1, RPL8, CLEC11A, COX8A, MRPL13, RPS5,
CRB3, WIPF3, CCNI, MVP, EIF4EBP1, MCRIP1, TUFM, MZT2A, VPS72, NDUFS8, GPC1

Decreased expression (71):
PCLAF, RPS12, C11orf58, SLAIN2, CYCS, TYMS, FGF13, RAN, TP53INP1, TAF9, SRSF3, APBB2, PPA1, TMEM263, CSTF3, NFKBIA, ACSL3, AP4B1, SF3B6, CAPN2, PICALM, ANXA7, AZIN1, ETFA, GNAS,
PPP1CC, MRPL32, PBRM1, NEDD8-MDP1, ACBD5, IGBP1, RPL27A, ATP1B3, RPS3A, GPATCH8, LRRC37B, CYP2R1, MAP3K7CL, SS18L1, GOLGA4, STARD3NL, IPO5, RAD51C, MRFAP1, WASF1, VAPA, MORN2, MTURN, CCT5, TMED5,
YBX1, ATP5F1C, RPL5, RPL7, USP24, RSL24D1, CYFIP1, TPM1, CCDC90B, MORF4L2, MAGEA4, RPS8, CENPE, INTS7, TMEM60, HINT1, RHOA, SPPL2A, MAGEA1, RPL23, HNRNPA2B1
